Gene list: BRD-K78556523
Species: Homo sapiens
Database: Harmonizome dataset LINCS L1000 CMAP Chemical Perturbation Consensus Signatures
Set type: small molecule perturbation
Association: gene-small molecule associations by differential expression of gene following small molecule perturbation
Measurement: gene expression by L1000 assay

Increased expression (16):
- ABCF1 (ATP binding cassette subfamily F member 1)
- IMPA2 (inositol monophosphatase 2)
- FAM3C (FAM3 metabolism regulating signaling molecule C)
- IKZF1 (IKAROS family zinc finger 1)
- CMPK1 (cytidine/uridine monophosphate kinase 1)
- SUZ12 (SUZ12 polycomb repressive complex 2 subunit)
- FAF1 (Fas associated factor 1)
- ABCB6 (ATP binding cassette subfamily B member 6 (LAN blood group))
- SEMA4A (semaphorin 4A)
- PTGER4 (prostaglandin E receptor 4)
- PLPP1 (phospholipid phosphatase 1)
- RFC5 (replication factor C subunit 5)
- NALF2 (NALCN channel auxiliary factor 2)
- KIF17 (kinesin family member 17)
- NFATC4 (nuclear factor of activated T cells 4)
- DENND1C (DENN domain containing 1C)

Decreased expression (11):
VPS28, HUNK, SRC, C8orf33, TXNDC9, THBS1, UXS1, RPL23AP7, NPAS2, ZNF623, BCAT1
